Organism: Homo sapiens
Source: Harmonizome dataset NIBR DRUG-seq U2OS MoA Box Gene Expression Profiles (part 2 of 2)
Set type: drug perturbation
Association: gene-drug perturbation associations by differential expression of gene following drug perturbation
Measurement: gene expression by RNA-seq

Decreased expression, continued:
BLOC1S4, RRP7A, SLC25A29, RASSF7, RECQL5, SMARCD2, TMEM41A, DYNLL1, UNC13D, ZNF622, KLC4, VANGL1, SCYL1, ZNRD2, MON1A, KDM5A, IRS1, CNOT8, DAXX, OSBP, MED12, TP53BP1, C6orf89, NDEL1, DHX8,
CSTF2T, DDAH2, STRIP1, RMI2, APBB1, ZNF668, E2F6, CHAC1, DYNLL2, DHX57, ING1, BAG3, MOB3A, CCS, UMPS, RNF121, HERPUD2, SLC2A1, CLDN4, USP7, ZNF749, TTLL4, MTFP1, MCRS1, CKAP2L,
SMARCB1, EID2B, ZNF174, IP6K2, TOP3B, STAM, DAB2, SLC25A44, TRAPPC4, WDR73, RNF31, DGKD, NRF1, GPAT4, LDB2, AFG3L2, ZMIZ1, TEX10, SOX4, TSEN54, MRPL46, DRC4, FBXO31, TRMT2A, WDR3,
PPP2R2A, FAM32A, TBL3, THUMPD3, ACOT2, BCL9L, DDX3X, TNFSF9, NRBF2, TOP3A, ARID5A, PHF13, MTG1, RNF25, PPP1R8, GSK3B, STRADA, FBXO42, LDHA, RNF216, CREB5, KCTD2, USP1, EXOSC2, GUCD1,
LRRC14, EDC3, BRD2, RAD51, FAM47E-STBD1, RND3, PTCD1, ACIN1, BHLHE40, GINS3, NPR2, SYNRG, NECTIN4, KIF20A, TOP2A, RBM8A, BTG2, FES, SRSF2, TXNDC11, PPM1D, FZD5, ALKBH7, SLC3A2, CREB3L4,
TIGD5, TTC1, UBTF, NFRKB, ZNF740, TLK2, NECTIN2, SETDB1, CSTF3, UBL4A, NLE1, C19orf73, TTC9C, MRPL18, BCL10, CRKL, CCDC174, HILPDA, SNAP47, MPST, MUC1, ZNF599, MFN1, MBLAC1, RGS12,
BCL11A, DNAJB12, ZNF446, ZNF526, CCDC9B, SRRD, PLCD1, ENC1, GLI3, IGSF9, ANKRD13D, TTPAL, RAB8A, FBXL12, TMEM97, GOPC, RTL10, PHGDH, SF3A2, STARD7, DOLPP1, CIAO1, ZNF394, MRM1, IMP4,
RAB35, SEMA4C, SEMA4B, FBXL18, CSE1L, RPS14, MMS19, KLHDC4, GTPBP3, FBXO5, EPHB3, ZC3H14, CWC15, SUOX, SAP30BP, SPSB3, CASTOR1, ZNF207, ARFRP1, RUNX2, GATAD2B, MASTL, CIAPIN1, MRPL54, SON,
C1orf198, MORC2, LAMA5, DNAJC9, RP9, ZNF791, FXR1, SPSB1, CCNQ, GLI2, DNAJC5, HYAL2, CCDC71, NAA30, EGLN2, PNN, HMGCL, MN1, RAB24, LYSMD4, NFKBIL1, GRPEL2, BUB1B, NDUFS7, TRUB2,
LSG1, CCDC85B, KANSL3, CHD4, GPBP1, NIP7, ENDOG, OXA1L, FITM2, AHSA1, TIMM29, TULP3, RRS1, PNMA6A, MADD, EIF4ENIF1, BLVRB, BRD8, MRPL9, AAMP, UBN1, TP53INP1, DDX6, DYRK2, RAB32,
ZFAND5, PML, STX18, RBM42, DEGS1, AP4B1, PEX39, ARFGAP2, PRR14L, POLR1A, ZNF239, ZNF260, CCDC167, TEDC2, SPG7, LENG1, RNMT, SIX5, VPS28, CDC25A, RAD21, TREX1, TRO, USP42, CSNK2A2,
TMEM250, KANK2, NOL9, PPAN-P2RY11, LMNB1, MOCS3, N4BP1, TMUB2, MKRN2, DHX36, RAPGEF2, IFNGR1, DYRK3, CHST10, ZNF346, CCNA2, RIPK1, DLGAP5, PLK3, PYDC1, ALAS1, SMNDC1, LRRC8A, ZFP36L1, NISCH,
PAQR4, AIFM1, ASPSCR1, LCMT1, DEDD2, TRMT10C, ADNP2, FDXR, TARBP2, TRRAP, TEPSIN, HMOX2, UACA, MORF4L2, MED22, DLGAP4, REV1, POLR3H, NELFA, SLPI, RING1, UBAP1, LAMTOR4, RTKN, C1orf35,
NFIL3, PPP2R5E, NLRX1, MAP3K6, TBC1D25, RHOF, GET4, BCL2L12, AIFM2, THG1L, TRIM28, ELAC2, TOR1AIP2, NSMCE3, HINFP, HSD17B7, SLC6A9, FOXS1, ZNF529, STK32C, RNF139, MEAK7, DDX42, NAT14, ZC3H18,
VPS37B, NPLOC4, RAMACL, UTP3, PPCDC, TMEM170A, BAG2, NME6, GPRIN1, SPATA2L, TNS1, MEF2D, ZBED8L, OTUD3, BRIX1, THAP8, ZNF747, PER1, ZSCAN32, MRPS5, PPP6R3, ZNF707, CBX8, SNX8, SNN,
MPHOSPH10, SYF2, SHB, NUP98, PLEKHO2, SIK2, MTG2, KRTAP2-3, ARFIP2, PDGFA, COX19, TRIM11, PPIE, PCK2, STIL, CDAN1, ZNF672, ORMDL3, NLRP2B, MAP2K3, DMAC1, ZSCAN2, DHODH, PAAF1, SLC25A25,
SLC39A3, TMEM203, CTNND1, ABTB1, PNRC2, GBA2, MXD3, RBBP5, TIMM8A, EXOSC6, MON1B, LCAT, SPTLC2, JARID2, THAP4, SMTN, VPS37C, TAB1, IKBKG, C1orf52, PHLPP1, HMX2, MSH6, KTI12, NCAPD2,
MESP1, C6orf47, ELFN1, ACOD1, RPUSD4, COQ8A, IBA57, UBB, MICAL3, MCM10, ANKLE2, RBM4B, GTF2B, GSTT2, FNTA, TEDC1, C19orf25, CCSER2, INTS11, ZNF331, POLR2H, TXLNA, OSGIN1, SPATC1L, IPPK,
POLR2A, POLRMT, TEAD4, OGFOD1, ROCK2, SRXN1, MIMS1, POGZ, MAPK14, NPPC, FDX2, POLR3A, DHX38, ZFYVE26, KRI1, ETF1, HTD2, BLM, ERCC6L2, PPRC1, AP5Z1, NEDD9, CCNL2, RETREG3, REEP4,
SACK1D, SAT2, SS18, UTP25, TMEM79, PSMD7, ACTR8, THOC6, TNFAIP1, POLR2D, TEFM, TANC2, KMT2B, ZNF766, PGM3, ARSI, PLXNA3, NCKIPSD, FOXO6, PTGES2, BAHD1, MRTFB, BCL9, GOLT1A, EP300,
CPT2, BTRC, CRYGS, RBMXL1, CTNS, DUSP12, MIIP, PHF20, FAM174C, GAPVD1, TBPL1, SRSF1, POLE, FLAD1, TGFBI, AFDN, HSPB8, DHX37, MVP, TBC1D24, PDCL, SFMBT1, ERVK3-1, NR2F2, EXOSC3,
RBM18, HIRIP3, HOXC13, TBL2, CTDSP2, WDR18, FAM156B, SIRT6, YRDC, TUT1, GAR1, ZDHHC7, SLC26A6, CEP89, SNRNP35, TP53BP2, BRICD5, KDM4B, KNSTRN, DLST, TAOK1, RNF166, SF3A3, MYO18B, RFC2,
CDKN1B, ARMCX2, CDC42EP2, LPIN1, SMAD5, DSTYK, TCF7L2, SNUPN, ZBED5, UBAP2, JMJD7-PLA2G4B, TYW2, DDX5, COG8, HSPA1B, DTD1, UAP1L1, PPP4R1, YLPM1, POMGNT2, PPOX, NUFIP2, INTS9, DEDD, CCDC127,
ARAP3, YWHAG, ZBTB22, GOLPH3L, POM121C, HMCES, CNTROB, MRPL40, ZC3H3, NECAP2, SLC29A3, POP5, NEK2, ZMAT5, U2SURP, MTFR2, GLCE, WAC, CXXC1, DNAJC11, FBXO28, NOP9, FBXW9, CCDC93, CYTH2,
FAM222B, MAGEA6, IVNS1ABP, GTF3C1, PHRF1, SLC1A5, EPOR, MISP, WASHC1, ZFYVE27, SIRAL2, ALPK2, ARHGAP31, ITPKC, ALG12, ARMCX3, TRAFD1, EIF2B4, PKMYT1, ZNF71, KBTBD2, ARHGEF17, MMP24OS, PDCD10, NOLC1,
EXOSC7, NSUN4, MMP24, NOL3, MYORG, CYP26B1, ELP3, CBX5, PSMB5, ZNF83, METTL17, URB2, PHLDB1, POLR3D, METTL23, PRPF31, MFSD2A, FOXJ2, CLCN6, LYPD6, ATG2A, LETM1, SDR39U1, AMOTL2, SKI,
FAM185A, DHRS13, RBM22, EIF1B, TMEM101, CHSY1, SOS1, VIRMA, SDR42E1, ABHD10, CAPN10, TUFT1, EIF2S1, ETS2, FANCA, TMEM214, SLC2A3, KIF7, PBDC1, LIN37, ANKRD54, GPR39, SIK3, RNF8, NTHL1,
C8orf76, KRT34, GMNN, LPIN2, ABCF2, ECSIT, UQCRFS1, NIFK, FLYWCH1, EXT1, SYTL3, PRMT7, SNIP1, CCM2, PSME4, KLHDC8B, ZNF248, ALDH3A2, HNRNPA0, KIAA1671, FBXO11, EAPP, ZSCAN18, ALG2, RHPN2,
NDE1, ZNF444, WRAP73, INO80, ETV2, BCL11B, POFUT4, FANCE, GFER, ERRFI1, CHCHD1, AP4M1, CCNO, COX15, COMTD1, IRF1, RAB1A, CCNK, TTF1, TUBGCP6, AKAP17A, RCC2, PXMP4, DAB2IP, MYT1,
XRCC1, AMDHD2, TPRA1, FAM193A, RELA, TBC1D14, TLE1, SH3RF2, WNT5B, CDK11A, NAIF1, VDAC3, COIL, MOV10, SCAF4, GPR162, AMBRA1, MKS1, CACFD1, SSC4D, KLHL9, ABHD11, MRPS25, KDM1A, USP20,
AATF, SH3RF3, STK39, MCM7, WAPL, MRTFA, NKTR, PACSIN3, SPAG7, ID2, RCE1, COQ5, CCN2, CIAO3, RSRC2, MAPK12, VPS4B, RLIM, CRY2, IRF3, ZNF74, DCTN5, TPCN2, SETD2, SLC25A28,
MSL1, SPEG, MC1R, ZNF384, TRADD, ATG7, AUTS2, IGHMBP2, WDR6, TNRC18, MCMBP, CCDC88B, DGAT2, PHETA1, CNOT10, BRD1, RBM6, DAND5, PRRC2C, COA4, HDDC3, COG1, GADD45A, CTCF, LIAS,
NGDN, SATB2, ZNF410, WNT6, MIGA2, RPP30, POLR1B, LRFN3, PTCD3, ASAP3, ZNF473, LIMD2, FAM50A, DPEP2, LZTS1, OTUB1, ARHGEF11, PRR12, CCDC77, PROC, AHNAK2, SSNA1, ORC4, AMOTL1, TRIR,
RMND1, MED16, TNS3, ZNF202, TP73, PPP3CA, IQCC, CENPE, ATL2, PMPCB, ERAL1, ZCCHC24, UQCC1, KSR1, RETREG2, HMGXB3, PYGO2, MBD4, NKX2-5, ZFPM1, AMMECR1L, ADGRE5, NAA40, OXSM, RDH14,
EGFLAM, VAC14, RNF115, SEC13, PILRA, PUM2, PET117, LMNA, MCM4, CDK5R1, ARCN1, PYCR3, MED28, LMTK2, WDR62, ZNF426, TMEM69, ZW10, HSPBP1, POLR3E, GID8, MTMR12, PCYT2, YWHAH, KAT14,
PTPN3, DNAAF2, POLR1E, PDLIM7, RAB11FIP5, MFHAS1, TMEM222, TMEM187, MIA3, FIGN, NCKAP5L, ARMC6, TUBB4A, CREB1, DOHH, WDR43, LSM14B, LFNG, SPHK1, PEX16, OBSL1, CNOT1, WEE1, GPATCH3, KIF23,
CPTP, ADCK1, GRSF1, MIDN, ASAP1, ATP6V0D1, ARID3B, ZFHX4, NMT1, EPM2AIP1, SQLE, VLDLR, BUB3, ZBTB48, NOL6, CELSR3, COG2, NUMBL, SLC1A4, UTP20, NCAPH2, PDE12, REXO4, RAD54L, KPNA6,
NAPRT, ZBTB24, PELI3, CDK10, MAP2K5, MLPH, CDR2, CRAMP1, DDX11, NR4A1, C5orf24, KAT7, XRRA1, TNRC6B, AP5M1, FOXF2, BCLAF1, TXNRD3, ACSL3, TARS2, ACOT4, INKA2, ZBTB42, RASSF1, ZRANB1,
ADORA1, ALKBH1, USP9X, STX6, TMEM18, SDAD1, PRICKLE1, TYSND1, MAT2A, TGIF2, ZNHIT2, SPACA6, MRNIP, MAEA, CCDC157, DLC1, METTL3, VCP, RPTOR, PIDD1, PTCH1, DCBLD1, PREB, MICALL2, TMEM51,
GTF2H4, FBXL3, SFR1, SFT2D3, B4GAT1, PLEKHM1, DCP1A, UBR5, GATA4, WDCP, SH2B1, BORCS6, PXDC1, KCTD21, ZHX2, PRICKLE2, DDX52, KMT2E, DNAJC8, NR1H3, EPHB6, QTGAL, ASTN2, VAPB, PDCD11,
ZNF667, STK17B, SHQ1, FAAP100, CASP7, MVB12B, IFRD1, STK17A, NUP85, NBPF1, ZNF830, CORO2A, ZNF623, CYB561D1, ZNF251, RIMS3, ZNF609, OCEL1, ZNF134, TMEM121, R3HCC1, URGCP-MRPS24, PRRC1, RBM15, USP32,
PRR5L, ZNF787, EIF2B2, LRSAM1, MRTO4, ZKSCAN2, RFWD3, SLC35C1, LSM6, KRIT1, SLC27A4, HELZ, FLT3LG, RAB20, CNPPD1, CCDC126, CHPF2, TFPT, DENR, EXOSC10, ZSCAN9, FAM168A, CCDC28B, ERCC6, SIRAL1,
ZNHIT6, OGA, PIP5K1A, TRAF5, SCRN2, TIPE1, ARVCF, THOP1, RSAD1, TCHP, CDK11B, PDCD7, FDXACB1, STK11, FAM110B, CHMP1A, COMMD3, SELENOO, ACTR1A, SYS1, DIMT1, LRRC1, A1BG, SWSAP1, MED11,
DENND5A, TRIP11, KCTD10, CISD3, HEXIM2, MAVS, THUMPD1, KLC3, KLHDC2, NCBP3, GEMIN8, UNC50, HTR1D, RPL7L1, ISOC2, POLR3C, AIMP2, WFS1, TOR4A, G3BP2, CLDN15, CEMIP2, SYNGR3, MTERF4, SLC8B1,
APBB3, RUNDC1, KIAA1217, ZNF76, GGA1, NFKBID, MTCL1, WDR55, ZNF480, TRABD, ZNF644, APOBEC3B, MSMO1, TLR4, CRADD, COX10, MOB3C, OTUD7B, ATP5F1A, MSTO1, RAB11FIP1, PIMREG, APBA3, RIC8B, SUPT6H,
AGAP6, RPS6KB1, PPP4C, VRK3, RFX1, UBE2Z, CUL2, SLC29A2, NFYC, CUL1, ATXN2, MYPOP, KANSL2, RPAP1, HOXA11, ING3, ZNF671, BRMS1L, ELP6, TRPT1, C1orf174, GP6, DPH7, TPR, SPECC1L,
ARHGEF26, BAIAP2, EHMT1, THEM6, NUDT18, ERBB2, MVD, EZH2, MPHOSPH9, MTREX, GPATCH11, EED, TNK2, HSH2D, PPP1R35, VMA12, LTV1, CBR1, VTA1, CSRNP2, INPP5J, GNG5, ANKRD16, PPP1R13B, KHDRBS1,
JRK, SNX2, UIMC1, HSF2, MBD1, CHCHD5, UTP23, HSPB2, CHKA, SRP54, CFAP20, LDLRAP1, ANAPC1, PPFIA1, HEXD, ZMYND8, EPHA2, PCTP, SIPA1L1, GIT2, REXO5, POGK, TTC31, ACADS, GMEB1,
MAF, DOLK, PPHLN1, LRCH3, MED29, GNE, C14orf132, SLC6A16, COMMD2, UBE2T, DUSP11, UBE2L3, PDP2, GTF2H2, SYDE1, COLEC11, UBE2V2, FYN, CENPA, CRBN, RNF4, PRR5-ARHGAP8, INO80B, RPP21, NRBP1,
HDAC5, UAP1, PCYT1A, ALAD, PRRC2A, EMC8, MAGED1, TPRN, RHPN1, SCX, PHKG2, SEC22A, TGM1, PYM1, TRMU, INTS14, ULK1, ZNF155, HCN3, POLR2B, GPANK1, JUN, C19orf44, CLDN12, KHK,
C1orf50, RAP1GAP2, VPS72, CCNB2, HOXC11, ABLIM1, TM4SF1, C1QTNF2, ZNF316, ZC3H11A, RNF40, GIGYF1, ACVR1B, MEN1, AP5S1, SACS, MEAF6, LRWD1, MTLN, HUNK, TOR2A, CBFA2T2, NUDT9, RBM48, MVB12A,
YTHDC1, SUGP2, SPIN3, FRYL, ZNF75A, RMND5B, BRAT1, MAU2, BTBD7, PSENEN, MTERF1, DERL2, WARS2, FAM161B, EDC4, SLC25A38, TUBGCP5, ERCC3, HMGB2, PPM1G, USP35, NCALD, MED15, ST3GAL2, ORC6,
NEIL3, MACO1, RFXANK, FOXA2, PIK3R3, AJUBA, ATXN1L, SEC24C, NFX1, MNT, TMEM39B, ZNF317, MTUS1, SLC9A3, MOGAT1, PARS2, GPRC5C, RPRD1B, BCOR, DCUN1D4, USP5, DNAJB2, BCL7B, TROAP, DUSP7,
TNIP1, TM9SF1, CDKN2C, SYTL1, ETAA1, APH1B, PPME1, RIPOR2, EIF5B, ZFHX3, PRKCD, UBLCP1, ZNF584, NAA80, TRPV4, FANCF, MED20, NES, GEMIN5, ZKSCAN1, PRPF3, RHNO1, CHST6, SHROOM3, METTL4,
COL7A1, MPP2, ABL1, ADORA2A, TRIB1, TRIM5, ZNF283, SYT17, CNOT11, ATPAF2, ZC3HC1, CDK2AP2, ARRDC3, ZNF263, NOL11, CTTNBP2NL, CROT, ACKR3, MAB21L4, SMAD1, TK2, PCED1A, ARID3A, ARMC5, USP24,
ANAPC2, WDR91, TFEB, ST7L, PPP1R9B, SLC66A1, TRIM6-TRIM34, MB21D2, WNT11, RAB7B, MYOM2, MED26, PSMD1, ZNF35, ANKRD1, KAZN, MAPKAPK2, PLEKHG4B, SIPA1, LRIG3, GIT1, RTN4RL2, ICE1, CLCN7, CNKSR3,
AGAP5, ZSCAN21, TRMT61A, GADD45B, PSEN1, WSB1, TAF6L, CDK7, CYTH1, BCS1L, TSC22D4, RECQL4, DUSP16, WNT5A, RPP14, FTO, HBEGF, IKBKE, ZBTB47, GZF1, BRCA1, FAM241B, CSK, MYO9B, RMP64,
TIGD1, SULT1A4, ARL4A, OSBPL5, C1QTNF6, ACCS, POLD3, TENT4A, TICRR, DNMBP, RNF135, GPATCH8, CNOT2, ZIK1, ARHGEF40, CACNA1H, FLYWCH2, CCDC107, INCENP, NADSYN1, ZNF875, PIGV, CHURC1-FNTB, DELE1, RTL6,
FKRP, MLYCD, ZNF189, MED13, MED7, ZNF697, FAM120B, SOCS6, RIPK2, PLAA, SLC9A8, NAA15, IRF9, NICN1, VPS39, DDX27, CNNM2, INPP5K, FOXP4, RGCC, LIME1, TSPAN5, SUGP1, EDRF1, TBC1D22B,
SRBD1, FAM187A, NFATC2IP, SMIM1, SH3D19, SGF29, MAGEA11, LRRC20, PHC2, SOWAHC, KCNG1, SHFL, DRC11, PARN, LARP4B, CRTC2, TNFRSF14, MDN1, PIK3CB, CDC40, RBM19, KCNK5, GNL3, SGK1, PRPF38B,
BICRA, ZRANB2, INKA1, RASSF4, NAGLU, SH2B2, GOLGA2, BIRC7, EHD2, KCNK6, ELMOD3, ZNF572, IGF1R, MPHOSPH6, NAGS, PNMA2, AP1M1, ARL17B, RANBP10, NFKB1, TRIM35, NAGPA, AKAP9, FBXO46, EIF2B5,
C19orf47, CUEDC1, PPP6R1, GSN, KCTD6, FBXO7, INO80C, TSEN2, SCAMP2, MT1E, CHAF1B, ZNF589, CLPB, GPM6A, AURKC, GLOD4, PLEKHO1, ZNF347, TSR1, MAGEH1, ISL2, SLC30A3, SPATS2, RAB9A, WDR5,
AP2S1, ZNF146, ANKS1A, ZNF12, PLCG1, BATF3, SIGIRR, THADA, NANP, USP13, NPRL2, EGFL8, HERC4, CACNA1A, WDR35, TREH, ANAPC7, ABCB9, BNIP1, MAFF, NPM3, SMCR8, CGGBP1, CASP9, MUC4,
RIOK1, AQR, ZNF250, PRR3, PRPSAP1, HCCS, DDX20, PAK1IP1, KDM4A, FICD, NDST1, PRDM4, C3orf38, SPTY2D1, INSIG1, SETMAR, FZD4, LYPD1, MRPL45, UVRAG, BUD13, KLHL22, WIPF2, ZNF580, SMC5,
KIAA0586, MARK3, RPL18, GGPS1, NOC4L, CHCHD4, G2E3, MYD88, GINS1, PPP2R2D, CDIP1, METAP1, ZXDC, SNRNP48, ZNF608, DROSHA, IMMT, BET1, DAG1, NUDT16, ALOX5, CENPI, RAB10, VASN, BTG1,
ST20-MTHFS, PWP2, EPC2, RAD54L2, RNF168, SMAD7, FOXP1, CC2D1A, SOX18, HOXA7, CC2D1B, FAM43B, RAB30, KCNMB4, CENPC, KCNH2, ARIH1, TRA2A, TAF15, GMEB2, RABGAP1, TGFB2, F11R, HERC1, XPO6,
TMEM140, ZNF407, SLC25A12, FANCC, TNKS2, RBL1, SCAF8, PEX11A, SLX4, POLH, MYO18A, ARGLU1, TCEANC2, CARD16, DIRAS1, PSMA5, PHACTR4, DPH5, GPSM1, SGSM2, ZNF703, PAOX, COASY, PITX2, ERN1,
TRAF6, GPR75-ASB3, PRIM1, POLD4, SMC4, TGFB1I1, RGMA, DGKQ, TFCP2, RFPL4AL1, WTAP, KDM3A, ZNF549, PRKCZ, IRX3, DCAF12L1, HMG20A, CEP72, SLF2, BRD3, NRDE2, SHROOM1, RIC8A, LRRC59, NF2,
STK24, TESK1, TUT4, ACSF2, YPEL3, C21orf91, ZCCHC17, TDP2, ZNF282, TRIM62, PAFAH2, ARHGAP29, HOXC6, LRRC8E, OVOL2, MED21, NAA60, NKX3-1, NPIPB5, DPH3, TMEM200C, PIGO, PTP4A3, KCTD11, TMEM208,
CCDC134, TMEM80, TMPRSS5, IQSEC1, SOX17, ATXN7L2, SNX5, SMAD4, VPS33A, SQSTM1, SRC, CCDC8, ARMCX6, LARP1B, ELMO2, ZNF827, KRABD4, XRN2, UBALD1, NKAPD1, CHST1, ABRAXAS2, C4orf46, LRRC45, PIGM,
BPTF, NFATC2, GABPB1, DIS3L2, ZXDB, GCLC, KAT6A, MIS12, PRC1, RNF217, CPSF7, HEATR6, NFE2, RCC1, WDR36, CCDC22, LMBR1, PURB, ASB8, JUND, ZNF284, ACBD4, RIN2, TAF4, ZSCAN25,
RAD51D, SARS2, LARP4, ITPRIP, ZNF641, CAPRIN1, ZNRF1, ZNF513, FEM1B, ATN1, INTS12, HMGXB4, FGD1, CCHCR1, AAAS, PIKFYVE, NUDT10, EIF3A, SDSL, RPUSD1, FARS2, DCAF16, DCAF15, NFIB, CNPY4,
DSEL, NDC80, STK16, IRF2BP2, CDC23, IKBKB, PIK3R4, ATXN1, TBC1D22A, MRE11, ZNF577, ZFYVE19, PHF12, ARMC1, ABHD8, PLPP3, UPP1, WDR7, DFFA, WDR89, IFT43, SIX1, SPRED2, TAOK2, IFNLR1,
DGKE, RNF19B, FOXK1, RAB34, RBM7, PHF14, MZF1, NSFL1C, KMT5C, TBKBP1, ZNF561, CATSPERH, JOSD1, FOXJ3, TRIM45, CX3CL1, PSMD11, ORMDL2, WRAP53, RNF146, ZBED4, YOD1, STARD13, LSM8, FUNDC1,
CNOT12, MMUT, INHBA, NFE2L2, SNAI1, QTRT2, CEP164, UBR2, INHBE, SIAH1, RCCD1, SSBP2, FOXK2, SOAT2, SUPT7L, CCDC136, HOXA9, PPP1R15B, PUM1, ELP5, SNRPG, ST6GALNAC5, GTF3C3, RABGGTA, INPP5D,
GLYCTK, BCL3, ZNF778, ZNF226, GALE, MSX1, ARHGEF18, FEM1C, MEIS1, PARP9, RSPH9, TRIM21, CLUH, TRIM65, ATPSCKMT, MAP3K3, ERCC6L, GNPTAB, ZCCHC8, ZNF821, SMARCAD1, FIZ1, LSM2, NUDC, RAB3GAP1,
RITA1, SEC14L1, PLA2G6, SRPK2, BEND7, NUDT19, RAPH1, RAB23, DNMT3A, ZNF2, RPL10L, C11orf71, WDR25, HOXC10, DUSP18, TMCO4, UQCC2, DHX34, DCAF4, EVI5, TIMM8B, LMO1, TECPR1, MAN1B1, NIPBL,
TENT4B, DDX39A, FRS2, ZBTB14, VDAC2, MPP3, CDYL2, CTR9, LPAR5, ITPKA, ZNF514, AGFG1, CACNB1, GPHN, CDV3, BRF1, RNF149, ZDHHC5, LRCH4, NFYA, MTHFSD, PMF1-BGLAP, LMTK1, STON1, ZNF700,
ZNF33B, PFDN6, METTL16, RBMX2, PTPN18, PRUNE1, BCL2L11, NACC2, HEMK1, KLHL12, DNAJA3, SRSF11, ARAP1, UBOX5, PDSS1, TNRC6A, TOB2, ZNF337, SETD1B, CERT1, SLC38A7, MLLT1, PPFIA3, ANKRD49, ZER1,
FADS2, FAM229A, USPL1, TRIM39, DYNC1LI2, ZSWIM1, MON2, NUDT8, MOAP1, ADCK5, GINS4, NCDN, ANTKMT, ISYNA1, ACOX3, ZNF227, RNF19A, CHST3, HDAC6, POLM, RNF213, ERC1, CEBPD, SMOX, SESN1,
MANBAL, DDX55, VPS8, INTS4, PDGFB, SNRPA1, TRIM68, PSPC1, TLK1, VGLL2, FASTKD2, SACK1G, ARFGAP3, ZBTB3, SACK1H, ULK4, SAMD14, HMGB3, DTX3L, IL4R, MANF, TIFA, PRDM2, CNEP1R1, HOOK2,
PMS2, PIK3IP1, GPATCH2L, SMIM26, MUS81, MED24, HMBS, KIF2A, CHST12, ING4, UNC119B, ZNF436, AKAP11, ZNF121, ZNF662, BORA, ABHD17B, NOL10, TIMM21, TRABD2B, LYRM2, NOA1, DUSP5, UBQLN2, FN3KRP,
SLC2A8, NFKB2, APOBEC3F, USP3, AKR1C3, PTPN9, PRRC2B, RAB39B, ZGLP1, FAM219A, GLIS2, ASDURF, ERLEC1, MICU1, ZBTB7A, LRRC75B, ADAMTS1, ARRDC2, ZNF619, RBFOX3, RCC1L, SIX4, FKBP15, TICAM1, CENPL,
MIER1, KRT80, DENND4C, PAX5, HERC6, VAMP5, TWIST2, HMMR, PRKCQ, CCDC24, SYNGR2, IL17RA, ANKFY1, ADRA1B, GUCY1A2, HNRNPH2, SLC33A2, NOTCH1, PAPOLG, RPUSD3, HAUS5, MDC1, CCDC9, ERCC4, MTFR1L,
GGNBP2, DIPK1B, NEURL1B, SFPQ, DTX3, ZNF516, NXN, ARHGEF2, FZD9, LSM11, GPR161, TGFBRAP1, ANKS3, GSKIP, DNTTIP2, PTPN21, LCMT2, WDR44, ANKRD2, EHD4, SH3TC1, RAB14, SERBP1, TIAM2, DNMT3B,
NOL8, ZNF646, TMEM70, AP2A2, TRMO, ZSWIM4, SAV1, LMBR1L, CBLL1, ZNF761, PUSL1, PLIN2, ZNF496, MARK4, NOP53, ZSWIM8, PHLPP2, C2orf69, PKD1L2, RRP9, ADCK2, SMURF2, RNF169, MPHOSPH8, FBXO21,
ADM2, CCDC34, MAFG, YPEL5, ZNF507, TMEM201, HLA-F, EFL1, ZNF324, TESC, PER3, FAM78B, COMMD7, RRBP1, TRIM48, YTHDF3, GCNT1

Gene list: BB-86-BE19_10uM
Dose=10uM, (2s)-1-{[5-(3-Methyl-1h-Indazol-5-Yl)pyridin-3-Yl]oxy}-3-Phenylpropan-2-Amine, Inhibitors of Signal Transduction Pathways;PKB alpha/Akt1 Inhibitors;cAMP-Dependent Protein Kinase (PKA) Inhibitors targeting PRKACA, PRKACB, PRKACG (Novartis, 11314340)
Link: https://pubchem.ncbi.nlm.nih.gov/compound/11314340
